Organism: Rattus norvegicus
Source: Enrichr library DrugMatrix
Set type: genes differentially expressed in rat or human cells and tissues after a compound
Resource: https://ntp.niehs.nih.gov/drugmatrix/

Up-regulated or higher (301):
Lamtor2, Srsf5, Adi1, Cyp1a1, Dctpp1, Dusp7, Ces1c, Polr2g, Nme2, Maf, Usp5, Cd14, Cox7a2l, Mpc1, Psmb7, Cox14, Gc, Ftcd, Maob, Creg1, Thada, Ephx1, Cnppd1, Leng9, Spcs3,
Plg, Rpl39, Timm23, Ttc1, Kcna2, Atp5f1d, Sod1, Cbr4, Lias, Pabir1, Slc39a8, Txn1, Bet1, Ttn, Fkbp1a, Ccs, Aox1, Pebp1, Hmga2, Fam98a, Lrp1, Cpq, Hmgb2, Slc22a18, Ddc,
Gadd45gip1, Cyp2c6, Ctsl, Itih4, Atp5po, Nipsnap3a, Aldh6a1, S100a16, Proc, Shfl, Asxl1, Txnip, C1qbp, Nipsnap1, Anpep, Mtch2, Xylb, Mrps33, Stt3b, SULT1C1, Slc25a20, Lrp11, Atp5f1a, Ghdc, Acaa1b,
Reep6, Rps10, Bcap31, Uqcrc2, Wbp2, Lypla2, Trnt1, Prdx4, Ehhadh, Ugt2b15, Mrpl16, Pfdn5, Mrps23, Mat2b, Sorbs2, Katnbl1, Lsm5, Kynu, Zfp36l1, Ptpn7, Gchfr, Cxcl1, Ncln, Slco1a1, Cdc42,
Ywhah, Fmo1, Fabp7, Pld2, Pola2, Cert1, Tuba1b, Ugdh, Pkd2, Bkgd, Fcgrt, St3gal6, Rnf181, Marchf6, Mbl1, Echs1, Spon2, Carhsp1, Bsg, Scn4a, Cpt1a, Rps20, Gnpnat1, Acaa2, Gsr,
Psmd11, Perp, Vdac2, Yipf1, Ndufb5, Hexa, Osgin1, Atp6v1c1, Pbld1, Galnt11, Tmem256, Smad5, Alb, Snrpel1, Dapk1, Pnrc1, Dab2ip, Alpk3, Ca3, Cyp2c22, Cyp1a2, Adtrp, Rab38, Rps19, Acsl4,
Snx3, Mrps12, Ppp4r3a, C9, Tmem14c, Fads2, Akr7a3, Cyb5a, Cdo1, Mmp2, Grpel1, Usp2, Banf1, Mdh2, Selenof, Rpl18, Tmem205, Akr1d1, Cela1, Mpst, Mpnd, Cxxc5, Cyp3a23-3a1, Slc40a1, Nlrp6,
Rack1, Cyp3a18, Hspg2, Erp29, Eef2k, Nit2, Ldhd, Rbis, Timm13, Arf4, Selenow, Ccl6, Depp1, Otc, Decr1, Tnfsf12, Atp6ap2, Selenbp1, Atp5pb, Sec11a, Gclm, Sert1, Prdx2, Alad, Trappc6a,
Gstm1, Gsta3, Gsta2, Fcna, Chst10, Manba, Cdh1, Golga7, Eln, Glyatl2, Nme1, Tyrobp, Ei24, Plau, Fndc3a, Rai14, Tubb5, RGD1561181, Mrps5, Stradb, Mgat3, Vps29, Dusp2, Cox19, Apcs, Adora3,
Serpina10, Dhtkd1, Ibsp, Haao, Ndufb11, Bri3, Asic3, Adh1c, Rnf128, Papss1, Fkbp11, RGD1564906, Tacr1, Lage3, Gdi2, Rnls, Hadh, Fech, Zfand6, Trap1, Yipf5, Rbp1, Farsb, Glod5, Tmem218,
Clu, Pold4, Ces1e, Sccpdh, Psmc1, Tmt1a, Ephx2, Idh3g, Slc10a1, Pfdn1, Prpsap2, Immt, Capn15, A2m, Calm2, Fads1, Acox2, Klkb1, Gjb1, Hao2, Vegfa, Upb1, Cops9, Pgrmc1, Tubb4b,
Txndc15, Pgam1, Hoga1, Ptgr1, Ssr2, Apoa1, Mrpl41, Dcxr, Serpina3c, S100b, Hprt1, Psma6, Dram2, Agl, Apoa2, Ctsc, Dpys, Vps51, Cept1, Faap24, Xirp1, Rnf5, Scp2, Emc3, Popdc2

Down-regulated or lower (299):
Aadat, Abcb11, Abcc6, Abi1, Acadl, Acads, Acadvl, Acly, Acsl1, Acss2, Acta2, Adipor2, Adprs, Adss2, Ahcy, Akap17a, Akr1c14, Aldh3a2, Amfr, Anapc11, Ang, Ankrd13c, Apoa5, Apoc1, As3mt,
Asgr2, Aspg, Tat, Atp13a1, Atp5f1c, Atp5mc1, Atp5mc3, Atp5mf, Avpr1a, Azgp1, Baat, Bach1, Bckdhb, Btf3, C10h5orf15, C17h6orf62-ps1, C18h18orf32, C1s, C3, C4bpa, Cavin3, Ccdc47, Cd302, Cd74, Cd8b,
Cdc50a, Cdv3l1, Cebpa, CES5, Cfi, Chpt1, Clta, Cmbl, Cmpk1, Comt, Copz1, Cp, Cpb2, Cpn1, Crot, Csad, Csrp1, Ctdsp1, Cxcl12, Cyp2a2, Cyp2e1, Cyp4f6, Cyp51, Cyp7a1, Dgat2,
Dnajc3, Dus1l, Dusp3, Dynll2, Ece1, Echdc1, Echdc2, Eci3, Eef1b2, Egln1, Eif4g2, Eif5, Etfb, Fabp1, Fahd2a, Fam120a, Fam162a, Fasn, Fbp1, Fbxo9, Fbxw5, Fetub, Fgb, Fth1, Furin,
G0s2, G6pc1, Gabarap, Gamt, Gbe1, Gck, Gclc, Glul, Gnmt, Gstt3, Guk1, Herpud1, Hmgb1, Hmgcr, Hmgcs1, Hp, Hrg, Hsd17b10, Hsd17b6, HSD3B, Hspa5, Hspa8, Hspb8, Id2, Idi1,
Ier2, Ifrd1, Igfbp3, Insyn1, Isca2, Kat2b, Kctd6, Kdelr1, Khk, Klf9, Pnp, Kmo, Lamp2, Lcat, Ldha, Ldhal1, Lgals8, Lipc, LOC100910973, LOC120102456, Lss, Ltap1, Lypla1, Macrod1, Man1a1,
Map2k5, Map4k3, Mfsd2a, Mgat4b, Mgst1, Mif, Mpdu1, Mrfap1, Mrpl11, Mrpl15, Msmo1, Mtarc2, Mvd, Mvk, Napa, Ndfip1, Ndufa3, Ndufb8, Nedd4, Nlgn2, Nop10, Nop53, Npm1, Nptxr, Nr1h3,
Nr1h4, Nrep, Nsdhl, Ntmt1, Nudt16l1, Nudt4, Nudt7, Oaf, Orm1, Os9, P4hb, Pah, Papss2, Pck1, Pdia3, Pdia4, Pecr, Pgap6, Phb2, Pitpnb, Pkdcc, Plpp3, Pmvk, Polg2, Pon1,
Ppa1, Ppp1r3c, Ppp2cb, Prelid1, Prkd3, Prodh2, Prph, Psma5, Psmb3, Psmb4, Pts, Puf60, Pxmp2, Rab6a, Rbm8a, Rcbtb2, Rcl1, Reln, RGD1309362, RGD1565157, Rida, Rnase4, Rnf10, Rpl10, Rpl12,
Rpl23, Rpl29, Rpl32, Rpl6, Rps11, Rps15, Rps17, Rps3a, Rps6, Rps8, RT1-Da, Sc5d, Scarb1, Sdc2, Sdhb, Sec22b, Sec63, Secisbp2l, Selenop, Serp1, Serpina3m, Serpina3n, Serpind1, Serping1, Slc25a25,
Slc25a30, Slc27a2, Slc38a2, Slc38a3, Slpi, Smim14, Snw1, Son, Sparc, Spp2, Stac3, Stard10, Sult1a1, Sult1e1, Sult2a1, Sumo3, Sypl1, Syvn1, Tcp1, Tfrc, Tgoln2, Tm4sf4, Tmcc2, Tmed7, Tmem150a,
Tob2, Tollip, Tomm22, Tprg1l, Tpt1, Trim28, Tsc22d1, Tsku, Tst, Ubl4a, Ubqln1, Uqcrh, Urah, Use1, Uso1, Vdac3, Vkorc1, Vtn, Ybx1, Yrdc, Zc3h15-ps3, Zfp260, Zfp354a, Zfp638

Gene set: Azathioprine-20 mg/kg in Corn Oil-Rat-Liver-1d
